Set: MCUR1
Species: Homo sapiens
Database: Harmonizome dataset LINCS L1000 CMAP CRISPR Knockout Consensus Signatures
Description: mitochondrial calcium uniporter regulator 1 (NCBI Entrez Gene Database, 63933)
Link: https://ncbi.nlm.nih.gov/gene/63933
Set type: gene perturbation
Association: gene-gene associations by differential expression of gene A following perturbation of gene B
Measurement: gene expression by L1000 assay

Increased expression (249):
CD40, TUBB6, LGALS13, LTF, DNAJA3, CSRP3, PBX1, SLC6A14, COL4A5, MSMB, SLC15A2, BCHE, GOLM1, ARNT2, PCP4, PRPF4, GPD1L, NCAM1, NEFH, PRDX2, LGALS1, SORD, PIK3CD, CSTA, TUBA1A,
ARG2, SPOCK2, CEP15, GALNT7, DHX40, SMC1A, WDR7, TRIM14, RPL10, RAD23B, MEIS2, IDH1, TFF1, ELP1, RNF167, DHDDS, MLPH, POLG2, KCNN2, SMARCA1, TSPYL5, HCRT, BASP1, DLST, PFKM,
GPM6B, H1-0, FKBP4, PCYOX1L, NIBAN1, SRPX, SLC4A1, RUNX3, ZDHHC6, NUP43, SEMA3C, NME4, ADARB1, IARS1, PDLIM4, BTG2, COL4A6, HMG20B, GABRP, OXA1L, CXCL6, SNCA, CCNB1IP1, PIK3R1, SLC6A15,
IL27RA, LRIG1, UBR7, XPO7, CROCCP2, HNRNPA1, RERE, IARS2, MLF2, PRAME, RRM2, RTN1, LYST, FBL, SVIL, OLFM4, ACP3, ISCA1, FCGBP, MMP7, PRPS1, DMD, PHB2, SELL, PRKCA,
ROBO1, DERA, ANXA3, POMZP3, CX3CL1, WWOX, RFC2, EHBP1, CCR7, TNS1, RAD51C, CTSH, DUOX2, ANKRD27, TOM1L1, ZNF266, ST6GALNAC2, KLHL9, SLC24A3, ELAPOR1, MYL9, NSMCE4A, APEX1, PBX3, ISL1,
DMXL2, MAGEA12, CA2, AHSP, MT1M, NXN, ACP2, KYNU, PRMT1, CTSC, PTGER4, ATP1A1, SRC, SUSD4, PITPNC1, CHGB, GOLGA8A, NBEA, LCP1, KANK2, CEP57, MEIS1, KPNB1, PLOD1, SNAP25,
KRT7, TBL1X, ANGEL2, MAGEA3, SOX11, COCH, NARS1, CS, FLNA, CAPRIN2, ADGRL2, HAUS4, MKNK2, SFRP1, SEMA4C, USP10, MYBPC1, NUSAP1, RET, CDK11A, SH3YL1, PSMD3, MUC5AC, LMNB1, LRCH3,
TENM1, FOXA1, CHRDL1, FNBP1, MEOX2, TRMT5, GARS1, DNAJC12, TRIB3, GMPR2, CXCL5, GYS1, CES1, LIMA1, SRRM1, CNN3, SEC16A, PRUNE2, CLTB, NDN, PRR15L, POLE3, DES, HSPA4L, AP2M1,
AOX1, SCGB1A1, DPYD, RREB1, TYK2, EIF3D, BRCA1, LRRN3, GPRASP1, ALAD, ARMCX1, MAVS, HEY1, PRKACB, COG7, ECHDC2, HDAC4, TMEM100, ATP8B4, KLK2, NBL1, NKX3-1, MSX1, CLGN, SNRPA,
MFNG, PKM, MID1IP1, DCHS1, MIA3, UBA1, CXCL10, RBM38, TUBD1, SAXO6, LRPPRC, PAPOLA, CEACAM5, PAFAH1B1, GCDH, KLK3, SSBP2, NQO1, VPS45, RNPEP, M6PR, KLHDC2, MRPL4, ADAMTSL3

Decreased expression (248):
COMP AKR1C3 SPINK1 AKR1C2 AKR1C1 PLAAT3 EDN1 ADM THBS2 BMP4 BAMBI RNASE1 DSP MAFB IER5 AMOTL2 S100A10 CXCL14 EIF1AY SCRG1 TSPAN7 RCAN1 ACAN AOC1 INHBA
MAP7 EVI2A KRT20 TPSAB1 SLC30A1 GPX2 HSPA2 POLR2D BGN PITX3 PLK2 DUSP1 CTSD CEL GNAI1 THBS1 GAB2 KANK1 FGFR3 SPRY2 GJA1 ECM1 F2RL1 ATF3 NNMT
HTRA1 SWAP70 H1-2 SERPINA1 TIMM8B PCK1 PRDX4 IL1R1 DYNLL1 TRAM1 RPS27L GSTO1 MIR22HG BMP2 CLEC2B PIEZO2 ELN KDM5D CLEC3B ACAA2 FRZB PTPRD COXFA4L2 MMP19 HILPDA
SERPINA5 DNTT KLF6 AREG VAV3 MALL TMEM47 COL11A1 STX3 RAB11FIP1 ADIRF SLC38A1 PCSK6 MEF2C TPPP3 HP PSMD4 DENND2D ID4 METRN ELOC LGALS4 DYNLRB1 CCNA2 CHST15
AMIGO2 GAS6 BTF3P11 MCUR1 H2BC5 IGFBP6 NECTIN3 BHMT KLK6 RNF128 DOCK9 CASP2 CRIP2 EPS8L2 GADD45A EPCAM PTN COL14A1 COL5A2 RRAGC STC2 SLIT1 GPX3 SH3TC1 CLIC5
PPP1R3C PDLIM5 MZB1 TPBG CCN2 TNFAIP6 ZMAT3 FXYD2 MPC2 FOLR1 TMEM14A COX7A2 MYO6 CFI SLC39A8 AGT SPON1 C1R DAB2 SCGB2A1 NR3C1 KRT18 MAST4 PFDN4 DYSF
ADH1B CHAC1 CA6 AMACR TM4SF1 SEPTIN11 C1S ERAP2 CDCA4 SST TMEM176B DSTN UGT2B4 C6 LPAR1 RNASET2 TXN GREM1 UBQLN2 AMH CYP2J2 HSBP1 BMP6 HSPB8 TUFT1
ELF3 PLIN2 SERINC5 FST AHR SCGB1D2 ABCA8 ANXA4 SULF1 DDX3Y LEPROT PSMA6 TPD52 HOPX TEX10 KRT8 LRRC15 F3 GRK2 KLK10 NCOA2 BICC1 GPR37 GLIPR1 COL10A1
CDKN1A DEFB1 ARG1 ARTN FOS YWHAZ TMEM176A ARAP2 CYB5A KLF10 MRPS30 JPT2 RGS4 AMDHD2 LTBP1 PTP4A3 PPP1CA CFB GRB14 HMGB3 MFAP3L RRAS2 APCS ENPP2 EHHADH
MAFG RHOD LIMCH1 CTSK RGS5 ASPA MFAP5 IGF1 ETS2 ENY2 TRAPPC6A COL2A1 RCAN2 IFNGR1 CLIC3 MSANTD2 HGD EFNA1 ACAT1 NDRG1 CD99 ITGBL1 NAV3
